Organism: Homo sapiens
Source: Harmonizome dataset Carcinogenome Chemical Perturbation Carcinogenicity Signatures
Set type: small molecule perturbation
Association: gene-small molecule perturbation associations by differential expression of gene following small molecule perturbation
Measurement: gene expression by L1000 assay

Increased expression (29):
SNAP25 NUDT9 EAPP INPP4B AMDHD2 P4HTM IKZF1 ZFP36 LAGE3 STK10 UBQLN2 BLMH MAMLD1 CCNF VGLL4 NOSIP MAP7 GPATCH8 LCN2 E2F2 RAB11FIP1 DCUN1D4 STXBP2 AAMP BAX
TBPL1 PEX11A SLC37A4 GLRX5

Decreased expression (26):
- TLR4 (toll like receptor 4)
- PCNA (proliferating cell nuclear antigen)
- DHRS7 (dehydrogenase/reductase 7)
- SLC35F2 (solute carrier family 35 member F2)
- VAT1 (vesicle amine transport 1)
- CDKN1B (cyclin dependent kinase inhibitor 1B)
- KDM3A (lysine demethylase 3A)
- CNDP2 (carnosine dipeptidase 2)
- FABP5 (fatty acid binding protein 5)
- ST6GALNAC2 (ST6 N-acetylgalactosaminide alpha-2,6-sialyltransferase 2)
- PKIG (cAMP-dependent protein kinase inhibitor gamma)
- HEATR1 (HEAT repeat containing 1)
- YME1L1 (YME1 like 1 ATPase)
- CSK (C-terminal Src kinase)
- ATP6V1D (ATPase H+ transporting V1 subunit D)
- NGRN (neugrin, neurite outgrowth associated)
- GNAS (GNAS complex locus)
- MAPK13 (mitogen-activated protein kinase 13)
- SCAND1 (SCAN domain containing 1)
- CDC25B (cell division cycle 25B)
- GTPBP8 (GTP binding protein 8)
- BLCAP (BLCAP apoptosis inducing factor)
- RNF167 (ring finger protein 167)
- SNX11 (sorting nexin 11)
- EPRS1 (glutamyl-prolyl-tRNA synthetase 1)
- MAP1S (microtubule associated protein 1S)

Gene set: CRCGN009_HEPG2_24H:J11
dimpylate 1.31 um perturbation at 24 h in HEPG2 (Carcinogenome)
